Gene list: A-Vietnam-1203_CIP048_RG4-2004(H5N1)NS1trunc124_7day-MOI-10^4_None_GSE44445
Species: Homo sapiens
Database: Harmonizome dataset GEO Signatures of Differentially Expressed Genes for Viral Infections
Study: GSE44445
Link: http://www.ncbi.nlm.nih.gov/geo/query/acc.cgi?acc=GSE44445
Set type: virus perturbation
Association: gene-virus associations by differential expression of gene following viral infection
Measurement: gene expression by microarray

Increased expression (300):
NUS1, MLKL, IL18BP, NUP153, RNF213, PRPF38A, GBP2, XAF1, LITAF, KIAA0232, CXCL10, CFB, NAA25, TRIM26, ECE2, SLC6A5, RSPO3, RIPK1, PSME3IP1, UPK3BL1, RNF152, VPS35L, PSME1, IRF1, AHCY,
HLA-F, SAMD9L, HSD17B7, RTP4, IKBKE, SBNO2, CCDC102A, NOSIP, SCLY, TLR4, ALDH1L2, MAJIN, BATF2, GLRX, KCNT2, SLC25A37, ALPL, MRPS18A, PSMC4, FAR2, PDE10A, ZNG1A, FBXO42, BTN1A1, HERC6,
FXYD5, PLA1A, TTC1, ISG15, IFIT2, ANGPTL3, ERGIC1, LYG1, LRRC40, PIGM, COPB2, NSUN5, CACUL1, TMC3, TFDP1, RRS1, CDC42SE1, PANX3, TIMELESS, GCNT3, PTPRQ, CEP192, ZNRF2, HLA-A, TRIM6-TRIM34,
TGM2, WASHC4, PRKAA1, TUT4, PARP10, ELMOD2, EPX, C8A, OPTN, MTHFD2, CREB3, EEA1, C2, NMB, COL11A1, PARP14, NOP2, S1PR3, CRKL, APOD, GLIPR2, BMAL1, IGSF9B, SCGN, TKFC,
DACH2, POP4, HOXB7, TNFRSF12A, PLEC, ERP27, VSX2, PPA1, OPN3, TRIP12, AGXT2, DNAJB11, NAV3, G3BP2, TECTB, XRN1, DDX60, NASP, TAPBP, SELENOI, ABHD8, PARG, RNF139, STAT1, XPO5,
THEM4, PSMD11, STING1, KIRREL3, CCDC25, FEM1C, ANKRD7, SOCS1, COPB1, COL5A1, CARS1, EDA2R, MRPL17, ATP11B, WDR5, FAM120A, NFKBIZ, PNPT1, EPHA10, GTF2IRD1, AZI2, KDELR2, KIR3DL3, SSR4, VPS4B,
ZNRF1, MBTPS2, CDCA4, BSX, INAVA, OAS1, GABPB1, IFIH1, SAMD8, ARCN1, TBX22, NLGN1, SPRED3, RNF114, TSGA13, GBP6, IL6, AIFM3, RNPS1, DBNL, TIMM23, USP18, KIRREL1, PCGF5, SAP30BP,
IL1RAP, NCBP3, OAS2, MOCOS, PKM, CCL2, MVP, ABTB2, STAT2, ARHGAP19, MTMR9, CMPK2, UBQLNL, NPVF, LRCH3, CEP152, AIDA, SRFBP1, RPS24, CLIC4, EIF1AD, TAP1, SNX10, GPR151, TMEM185B,
TNFAIP2, EXOC2, RBBP5, MRPS7, MBNL3, RHBDF2, PPP1R14B, MUSK, CAPN5, PARP11, PATL2, BLVRA, RAB22A, ZNF804A, ZNF778, POLA2, KARS1, PARP9, ISLR, SLC22A2, HLA-E, AARS1, MTMR1, ARF6, SYT2,
ATP6V1H, SEC61A1, PLA2G2E, DPY19L3, ACOD1, BAZ1A, KHDC1L, OR8A1, TCF23, SCFD1, SUCO, MAFF, AP2S1, YTHDF3, ZNF207, EIF4EBP1, DDX56, PPEF1, SERPINB13, MATN3, CYP2C8, TAL2, RMP64, FNDC3B, NUP54,
BID, ZDBF2, AGTRAP, SEH1L, SPATS2L, SLC7A1, DNAJC16, TRIM25, TMEM181, SOCS3, NFKBID, CASP7, AP3S1, KSR1, GMDS, NUDT22, USP25, TNFSF10, PUS1, RIPK2, ANAPC7, NMI, UBE2Q1, TOR1AIP2, STYK1,
ISG20, EIF2AK2, ERAP1, AIM2, COL5A2, TMEM74, VCAN, NCOA7, FCF1, PPP2R2D, DIPK1C, C1orf52, PDLIM7, FOSL2, IRAK4, R3HDM1, GBGT1, LGALS3BP, CLCN5, PLRG1, ARHGAP11A, GALNTL5, TMEM140, IFI44, NPLOC4

Decreased expression (300):
LEPR BRWD1 PDE8B GINM1 MSI2 DHRS3 NHLRC2 GDF1 EPOR VEZF1 PTPRM GSK3B OLFML2A BRAF TTC23 PHC3 PRRG1 SOX11 SREK1 GLP1R UBQLN3 BAZ2B ADD3 ATXN7L3B ACSS1
TMEM38A CPLANE1 ITPR1 STARD9 KIAA1217 CCDC85B PRKD3 NAP1L1 TP53BP2 PRUNE1 GNE PAF1 STRBP SYPL1 UBR1 UPK2 WDR27 NETO1 ABCG5 ZBTB44 TMX4 NIT1 KLHL8 FBXL7 UBN1
ERC2 GIPR RPL10 DIPK2A RBBP6 ST6GALNAC2 RASSF8 SEMA6A EMC7 TEX11 UBE2W TMEM80 ZIC3 FBLN5 SALL2 PLEKHG5 ZFYVE27 SEPTIN3 LEFTY1 CDH2 KIDINS220 SYNM C1orf56 CNTN6 TAS2R4
PXMP4 KDR XRCC1 PCDHAC2 LDAF1 MAOA CD207 GID4 IFT140 DMAC2 CYP8B1 CHST14 NR3C1 SLC5A12 GLI1 ARK2C MCCC2 CREG1 AQP7 NUDT7 GASK1B C5orf52 ZNF267 GBA2 YPEL1
SVIL ANKRA2 PHKB CASD1 FBXL13 SHISA2 ZZZ3 HYDIN PRTG PRICKLE2 TNFRSF19 IRS1 HSD3B1 PHACTR1 SUCLG2 SPPL3 MRPS17 TRIM41 CDC14B GNAQ TSHR CLEC12B ZNF318 CST9L ZNF704
C16orf78 UGT8 TRIO PTEN GOLM2 PCDH15 VDAC1 NRXN1 PRKCE BOD1L1 CYBRD1 LATS2 ABCG1 BBS9 MAGI3 ZNF608 MYO3A TAFAZZIN NUAK1 DIXDC1 FHL1 DSTYK IL12A NEGR1 AKR1B1
GNAS RET ZNF567 GDI2 HS3ST4 TH VANGL2 KIF9 SSBP3 XIRP2 RCN2 COLEC10 PTGR1 CHCHD7 SLC35B2 RSPO4 COL14A1 CD59 TSPAN18 MGLL GALNT11 CSTPP1 MAGEE2 ZMYM3 HSD17B8
ZNF346 TSC2 PIK3C2G C5orf34 UBL5 CABP2 ENPEP CLEC4G FREM2 PPM1B PLAAT1 LRRN3 HMGCS2 IQCH SAP18 NXPE4 RPL38 SIPA1L1 KLB SLC4A5 PRRT2 KAZALD1 SWAP70 ALDH3A2 MSL1
FBXO10 PURB WWTR1 LRRC1 ANAPC10 PCSK4 SLC26A3 NDUFA6 TRIL GAP43 MYCN DSTN UBE2I RGS2 EDNRB TMEM132B OCIAD2 GPRASP1 ASB1 NRP1 ARPP21 SGPP1 CAMK2A KDM5B WDSUB1
SLC8A3 ZNRF3 PTK2 ACBD5 CFAP251 GPR82 ESYT3 MAGI1 ZNF385B CPLX2 FAM234A APH1B LAMTOR1 CEP78 CARNS1 GSS SHISAL1 TLN2 FABP1 OSTN IL1RAPL1 MEOX1 TOX3 ADGRL1 DRC2
CPN1 ASZ1 MICU1 MNT GLRB HAGH RAB27B USP9Y MATCAP1 LMNTD1 TMEM141 SF3B1 RNF144A TSPYL1 CDH4 SMURF2 TCF4 KIFBP EVI5 MAP4K3 ISL1 LRRC4B TMEFF2 CEP63 FUT8
KLHL13 SRMS ABTB1 LINGO2 SLAIN2 GLB1L TARS3 TMEM175 HTR2C FHIP2A UBE2B ARRDC3 RAB11FIP2 ST3GAL6 RC3H1 CPVL NXPH1 TRIM24 PLEKHH2 USP33 WDR38 RASAL2 TERF2IP BNIP3L CNTN1
